Organism: Homo sapiens
Source: Enrichr library LINCS L1000 Chem Pert
Set type: genes differentially expressed after treatment with a drug or compound
Resource: https://clue.io/

Up-regulated or higher (99):
- SLC37A4 (solute carrier family 37 member 4)
- ADCY2 (adenylate cyclase 2)
- ADH5 (alcohol dehydrogenase 5 (class III), chi polypeptide)
- EDEM3 (ER degradation enhancing alpha-mannosidase like protein 3)
- NOL8 (nucleolar protein 8)
- NOLC1 (nucleolar and coiled-body phosphoprotein 1)
- CACNG4 (calcium voltage-gated channel auxiliary subunit gamma 4)
- BCLAF1 (BCL2 associated transcription factor 1)
- P2RY2 (purinergic receptor P2Y2)
- ESR1 (estrogen receptor 1)
- HLA-DRA (major histocompatibility complex, class II, DR alpha)
- NPHS1 (NPHS1 adhesion molecule, nephrin)
- ZNHIT6 (zinc finger HIT-type containing 6)
- UFM1 (ubiquitin fold modifier 1)
- CNNM3 (cyclin and CBS domain divalent metal cation transport mediator 3)
- CCDC25 (coiled-coil domain containing 25)
- DPF2 (double PHD fingers 2)
- EPB41L1 (erythrocyte membrane protein band 4.1 like 1)
- BABAM2 (BRISC and BRCA1 A complex member 2)
- CEP72 (centrosomal protein 72)
- CRB1 (crumbs cell polarity complex component 1)
- CNOT6 (CCR4-NOT transcription complex subunit 6)
- EAF2 (ELL associated factor 2)
- DSG2 (desmoglein 2)
- ZNHIT2 (zinc finger HIT-type containing 2)
- BNC2 (basonuclin zinc finger protein 2)
- GPC1 (glypican 1)
- CRIPT (CXXC repeat containing interactor of PDZ3 domain)
- F11R (F11 receptor)
- BDH2 (3-hydroxybutyrate dehydrogenase 2)
- FPGS (folylpolyglutamate synthase)
- ARHGAP26 (Rho GTPase activating protein 26)
- IL22RA1 (interleukin 22 receptor subunit alpha 1)
- AP1M2 (adaptor related protein complex 1 subunit mu 2)
- CASP6 (caspase 6)
- CDC14B (cell division cycle 14B)
- PARP2 (poly(ADP-ribose) polymerase 2)
- GP1BA (glycoprotein Ib platelet subunit alpha)
- PYGL (glycogen phosphorylase L)
- ZNF862 (zinc finger protein 862)
- ENSA (endosulfine alpha)
- ADGRE5 (adhesion G protein-coupled receptor E5)
- ISG20 (interferon stimulated exonuclease gene 20)
- NPHS2 (NPHS2 stomatin family member, podocin)
- RBCK1 (RANBP2-type and C3HC4-type zinc finger containing 1)
- BAHCC1 (BAH domain and coiled-coil containing 1)
- DNAI2 (dynein axonemal intermediate chain 2)
- GK2 (glycerol kinase 2)
- IDH3A (isocitrate dehydrogenase (NAD(+)) 3 catalytic subunit alpha)
- CTF1 (cardiotrophin 1)
- OGFRL1 (opioid growth factor receptor like 1)
- NMT1 (N-myristoyltransferase 1)
- CACNG5 (calcium voltage-gated channel auxiliary subunit gamma 5)
- CD33 (CD33 molecule)
- OLFML2B (olfactomedin like 2B)
- APMAP (adipocyte plasma membrane associated protein)
- ZNF783 (zinc finger protein 783)
- ZWILCH (zwilch kinetochore protein)
- WASHC3 (WASH complex subunit 3)
- TMEM230 (transmembrane protein 230)
- ASIC2 (acid sensing ion channel subunit 2)
- ATP7A (ATPase copper transporting alpha)
- FNDC4 (fibronectin type III domain containing 4)
- PATZ1 (POZ/BTB and AT hook containing zinc finger 1)
- ARHGAP25 (Rho GTPase activating protein 25)
- GH1 (growth hormone 1)
- CEP135 (centrosomal protein 135)
- DTNA (dystrobrevin alpha)
- HLF (HLF transcription factor, PAR bZIP family member)
- GOLPH3 (golgi phosphoprotein 3)
- P2RY14 (purinergic receptor P2Y14)
- BEX4 (brain expressed X-linked 4)
- SOX11 (SRY-box transcription factor 11)
- POU5F1P4 (POU class 5 homeobox 1 pseudogene 4)
- ADCY9 (adenylate cyclase 9)
- HAX1 (HCLS1 associated protein X-1)
- NPR2 (natriuretic peptide receptor 2)
- ZNHIT3 (zinc finger HIT-type containing 3)
- CD53 (CD53 molecule)
- FOSL1 (FOS like 1, AP-1 transcription factor subunit)
- CELF3 (CUGBP Elav-like family member 3)
- HCG4B (HLA complex group 4B)
- CHRM5 (cholinergic receptor muscarinic 5)
- ZNF79 (zinc finger protein 79)
- CEP57 (centrosomal protein 57)
- CACNA1I (calcium voltage-gated channel subunit alpha1 I)
- MAPKBP1 (mitogen-activated protein kinase binding protein 1)
- RAB11FIP2 (RAB11 family interacting protein 2)
- ZNF821 (zinc finger protein 821)
- H2BC8 (H2B clustered histone 8)
- AKT3 (AKT serine/threonine kinase 3)
- ADSS2 (adenylosuccinate synthase 2)
- AGAP2 (ArfGAP with GTPase domain, ankyrin repeat and PH domain 2)
- CD55 (CD55 molecule (Cromer blood group))
- SLC27A3 (solute carrier family 27 member 3)
- KRT5 (keratin 5)
- MROH9 (maestro heat like repeat family member 9)
- HEATR1 (HEAT repeat containing 1)
- ENPP1 (ectonucleotide pyrophosphatase/phosphodiesterase 1)

Down-regulated or lower (72):
- BAX (BCL2 associated X, apoptosis regulator)
- ESR1 (estrogen receptor 1)
- CALCRL (calcitonin receptor like receptor)
- PRY (PTPN13 like Y-linked)
- CCPG1 (cell cycle progression 1)
- KIF18B (kinesin family member 18B)
- AZGP1 (alpha-2-glycoprotein 1, zinc-binding)
- GFPT1 (glutamine--fructose-6-phosphate transaminase 1)
- FPR3 (formyl peptide receptor 3)
- ADAMTS13 (ADAM metallopeptidase with thrombospondin type 1 motif 13)
- CIB2 (calcium and integrin binding family member 2)
- CDK5R1 (cyclin dependent kinase 5 regulatory subunit 1)
- COPS7B (COP9 signalosome subunit 7B)
- KRT8P12 (keratin 8 pseudogene 12)
- ADD3 (adducin 3)
- ACBD3 (acyl-CoA binding domain containing 3)
- GINS3 (GINS complex subunit 3)
- ARRB2 (arrestin beta 2)
- KHDRBS3 (KH RNA binding domain containing, signal transduction associated 3)
- RARB (retinoic acid receptor beta)
- BAZ1B (bromodomain adjacent to zinc finger domain 1B)
- CUL9 (cullin 9)
- AGXT (alanine--glyoxylate aminotransferase)
- DCLK1 (doublecortin like kinase 1)
- OAS1 (2'-5'-oligoadenylate synthetase 1)
- RTN3 (reticulon 3)
- HSPA13 (heat shock protein family A (Hsp70) member 13)
- ADAM23 (ADAM metallopeptidase domain 23)
- NOP14-AS1 (NOP14 antisense RNA 1)
- AIMP1 (aminoacyl tRNA synthetase complex interacting multifunctional protein 1)
- KAT7 (lysine acetyltransferase 7)
- ATP5MG (ATP synthase membrane subunit g)
- PTPA (protein phosphatase 2 phosphatase activator)
- NHLRC2 (NHL repeat containing 2)
- FYN (FYN proto-oncogene, Src family tyrosine kinase)
- CMAS (cytidine monophosphate N-acetylneuraminic acid synthetase)
- SPICE1 (spindle and centriole associated protein 1)
- FSHR (follicle stimulating hormone receptor)
- CD4 (CD4 molecule)
- COMMD8 (COMM domain containing 8)
- CRLF3 (cytokine receptor like factor 3)
- HFE (homeostatic iron regulator)
- ANAPC5 (anaphase promoting complex subunit 5)
- PVR (PVR cell adhesion molecule)
- GUCY1B2 (guanylate cyclase 1 soluble subunit beta 2 (pseudogene))
- HES1 (hes family bHLH transcription factor 1)
- FAM120A (family with sequence similarity 120 member A)
- NPR1 (natriuretic peptide receptor 1)
- KCNK7 (potassium two pore domain channel subfamily K member 7)
- JADE2 (jade family PHD finger 2)
- ITFG2 (integrin alpha FG-GAP repeat containing 2)
- ARHGAP19 (Rho GTPase activating protein 19)
- DDX27 (DEAD-box helicase 27)
- NR2E3 (nuclear receptor subfamily 2 group E member 3)
- SMC4 (structural maintenance of chromosomes 4)
- LHCGR (luteinizing hormone/choriogonadotropin receptor)
- ADRA1A (adrenoceptor alpha 1A)
- ACSL1 (acyl-CoA synthetase long chain family member 1)
- PMAIP1 (phorbol-12-myristate-13-acetate-induced protein 1)
- DCAF8 (DDB1 and CUL4 associated factor 8)
- PPP1CA (protein phosphatase 1 catalytic subunit alpha)
- KPNA6 (karyopherin subunit alpha 6)
- FUBP1 (far upstream element binding protein 1)
- IFT81 (intraflagellar transport 81)
- PLEKHH3 (pleckstrin homology, MyTH4 and FERM domain containing H3)
- EXO5 (exonuclease 5)
- DHRS12 (dehydrogenase/reductase 12)
- ALPG (alkaline phosphatase, germ cell)
- C6orf62 (chromosome 6 open reading frame 62)
- PLPP1 (phospholipid phosphatase 1)
- DNAJC4 (DnaJ heat shock protein family (Hsp40) member C4)
- HMOX2 (heme oxygenase 2)

Gene set: CPC006 LOVO 6H-ym-155-0.31
